bambuterol-7239
Homo sapiens, Harmonizome dataset CMAP Signatures of Differentially Expressed Genes for Small Molecules

Set type: small molecule perturbation
Association: gene-small molecule associations by differential expression of gene following small molecule perturbation
Measurement: gene expression by microarray

Increased expression (98):
SLC12A8, CHST10, SNCG, RAB3B, DIO2, ECE1, SH2D1A, CUL9, TOP3B, PLK4, KHSRP, SMPD1, GSAP, EFNA3, RPL7, THBS1, MMP10, PRRX1, VPS9D1, NCOA2, MYL4, CHST2, HSDL2, ANKFY1, CRIP1,
SERHL2, LOC644450, NCOR2, LIG4, BCL2L1, CDC14B, FH, PCM1, DOK4, KLF6, PLD1, BMP2K, AGMAT, KIAA0319L, PHF20, OASL, SYBU, MITF, EPHX2, CASP2, MAN1A1, CCRL2, MAG, GDAP1, SDC3,
HLCS, HNRNPA3P1, TBX6, ADAM8, VAMP5, CORT, ZNF324, ZNF136, HSPA1L, GREB1L, IRS2, CEND1, TACR1, KLHL22, LIMK1, MMP13, LOXL3, ST3GAL5, H4C4, DGKQ, F2R, NPR1, BLTP1, DZANK1, PDLIM5,
PMM1, ZNF609, ATOSB, SSX3, LOC157562, TK2, MARK4, BCAT1, HPS1, IFT122, GLP1R, NDOR1, ING1, PDIA2, IFI27, NNAT, MDM2, NAB1, AK2, WNT10B, PDE6C, RAP1GAP, HNMT

Decreased expression (100):
GUSBP3, ABHD18, RPL23AP32, DUSP2, MAP3K6, FBRS, DNAL4, UBIAD1, SNAPC2, LRIG1, CCZ1B, TOM1, LRFN3, CHMP6, SIPA1, ARHGEF6, NR2F1, FBXO31, RHBDF2, H2BC17, DCAF10, CLSTN2, RAB11FIP5, CTNNBIP1, KCNMB3,
TRPV1, STARD3, CALCOCO1, VAX2, DHX35, NDUFAF7, CCDC85C, CEP97, CDK3, BCL9, IRF2, BRAF, RAD54L2, ENTPD7, PADI1, ZNF205, VASH2, ATAD5, POLH, LRIG2, LRRC20, FCHSD2, GINS4, SLC38A12, UAP1L1,
B4GALT2, MUC3A, SLC25A22, SCHIP1, XYLT2, DYNC2H1, OLFML2A, PTPRU, PTPN13, MFSD12, LNPEP, CLSPN, ARHGEF16, RNF31, ZNF675, SOX3, CNN2, UBQLN4, ZNF573, RIBC2, TRPM4, ITPRID2, PIM2, CFAP69, TUT1,
WDR62, IFT140, SOX12, ATG7, LHX6, IL4R, RPL13P5, NRSN2, ZBTB48, STX5, PCDHGB5, ZC3H12A, HOXC10, IPPK, OAS3, ABLIM3, CEBPA, WDR76, PIGZ, EMSY, SIRT6, ABHD17B, TEAD3, USP20, ZNF652
